# LJP008 MCF7 24H-vorinostat-3.33

Organism: Homo sapiens
Source: Enrichr library LINCS L1000 Chem Pert
Set type: genes differentially expressed after treatment with a drug or compound
Resource: https://clue.io/

Up-regulated or higher (70):
- ABCC3 (ATP binding cassette subfamily C member 3)
- ALDOC (aldolase, fructose-bisphosphate C)
- APOD (apolipoprotein D)
- AREG (amphiregulin)
- ASS1 (argininosuccinate synthase 1)
- BASP1 (brain abundant membrane attached signal protein 1)
- BCL3 (BCL3 transcription coactivator)
- C1R (complement C1r)
- CAV1 (caveolin 1)
- CHI3L1 (chitinase 3 like 1)
- CLEC2B (C-type lectin domain family 2 member B)
- CLTB (clathrin light chain B)
- CXCL5 (C-X-C motif chemokine ligand 5)
- DDIT4 (DNA damage inducible transcript 4)
- DEPTOR (DEP domain containing MTOR interacting protein)
- DHRS7 (dehydrogenase/reductase 7)
- DNAJC12 (DnaJ heat shock protein family (Hsp40) member C12)
- DSG2 (desmoglein 2)
- ESR1 (estrogen receptor 1)
- FABP7 (fatty acid binding protein 7)
- FCGBP (Fc gamma binding protein)
- FOXO4 (forkhead box O4)
- FTH1 (ferritin heavy chain 1)
- FYB1 (FYN binding protein 1)
- GLRX (glutaredoxin)
- GSN (gelsolin)
- IFITM1 (interferon induced transmembrane protein 1)
- IGFBP4 (insulin like growth factor binding protein 4)
- IL32 (interleukin 32)
- IRS1 (insulin receptor substrate 1)
- KRT19 (keratin 19)
- LBH (LBH regulator of Wnt signaling pathway)
- LDOC1 (LDOC1 regulator of NFKB signaling)
- LGALS3BP (galectin 3 binding protein)
- MARCKSL1 (MARCKS like 1)
- MLLT11 (MLLT11 transcription factor 7 cofactor)
- MMD (monocyte to macrophage differentiation associated)
- MVP (major vault protein)
- NDRG1 (N-myc downstream regulated 1)
- NLGN4X (neuroligin 4 X-linked)
- NPY1R (neuropeptide Y receptor Y1)
- OPTN (optineurin)
- PDGFC (platelet derived growth factor C)
- PEG10 (paternally expressed 10)
- PFKFB3 (6-phosphofructo-2-kinase/fructose-2,6-biphosphatase 3)
- PYGL (glycogen phosphorylase L)
- RABAC1 (Rab acceptor 1)
- S100A14 (S100 calcium binding protein A14)
- SCGB2A2 (secretoglobin family 2A member 2)
- SERPINA3 (serpin family A member 3)
- SFRP4 (secreted frizzled related protein 4)
- SLC1A1 (solute carrier family 1 member 1)
- SLC25A14 (solute carrier family 25 member 14)
- SLC2A5 (solute carrier family 2 member 5)
- SLC39A6 (solute carrier family 39 member 6)
- SNHG32 (small nucleolar RNA host gene 32)
- SOX4 (SRY-box transcription factor 4)
- SQSTM1 (sequestosome 1)
- TAPBP (TAP binding protein)
- TCN1 (transcobalamin 1)
- TFAP2C (transcription factor AP-2 gamma)
- TFPI2 (tissue factor pathway inhibitor 2)
- TM4SF1 (transmembrane 4 L six family member 1)
- TMEM135 (transmembrane protein 135)
- TPM2 (tropomyosin 2)
- TSPAN13 (tetraspanin 13)
- UCP2 (uncoupling protein 2)
- VDAC1 (voltage dependent anion channel 1)
- WT1 (WT1 transcription factor)
- ZFP36L1 (ZFP36 like 1 zinc finger CCCH-type)

Down-regulated or lower (45):
RGCC, IGL, MMP12, FGFR3, S100A2, COBLL1, PRC1, ADI1, PRKD3, TMPO, SPINK1, CENPA, A2M, EPCAM, DSP, PTTG1, KRT5, SPARC, IDO1, MAPKAPK5, PMP22, BUB1, CPE, PXMP2, RGS5,
EPAS1, DAPK1, NEK2, CFH, TMT1A, H4C3, ASPM, ATP6V1A, CENPF, POSTN, MECOM, ACYP2, TOMM34, CCNB1, GPSM2, KIF20A, KIF14, CRIM1, TBC1D9B, HES1
